Gene set: LJP008 MCF7 24H-daminozide-0.12
Species: Homo sapiens
Database: Enrichr library LINCS L1000 Chem Pert
Set type: genes differentially expressed after treatment with a drug or compound
Resource: https://clue.io/

Up-regulated or higher (30):
- APBB2 (amyloid beta precursor protein binding family B member 2)
- CLU (clusterin)
- DIRAS3 (DIRAS family GTPase 3)
- ELAVL1 (ELAV like RNA binding protein 1)
- GRIA2 (glutamate ionotropic receptor AMPA type subunit 2)
- HAPLN1 (hyaluronan and proteoglycan link protein 1)
- IL1R2 (interleukin 1 receptor type 2)
- ITGBL1 (integrin subunit beta like 1)
- JAG1 (jagged canonical Notch ligand 1)
- KANK1 (KN motif and ankyrin repeat domains 1)
- KIF5C (kinesin family member 5C)
- KRT23 (keratin 23)
- PDCD4 (programmed cell death 4)
- PLA2G2A (phospholipase A2 group IIA)
- PLOD2 (procollagen-lysine,2-oxoglutarate 5-dioxygenase 2)
- PNP (purine nucleoside phosphorylase)
- PODXL (podocalyxin like)
- RFK (riboflavin kinase)
- RGS5 (regulator of G protein signaling 5)
- S100A2 (S100 calcium binding protein A2)
- SCYL3 (SCY1 like pseudokinase 3)
- SERPINA3 (serpin family A member 3)
- SERPING1 (serpin family G member 1)
- SLC26A2 (solute carrier family 26 member 2)
- SOX9 (SRY-box transcription factor 9)
- STAR (steroidogenic acute regulatory protein)
- TM4SF1 (transmembrane 4 L six family member 1)
- TXNIP (thioredoxin interacting protein)
- TXNL1 (thioredoxin like 1)
- WDR7 (WD repeat domain 7)

Down-regulated or lower (35):
- ASS1 (argininosuccinate synthase 1)
- TNC (tenascin C)
- AKR7A2 (aldo-keto reductase family 7 member A2)
- HPGD (15-hydroxyprostaglandin dehydrogenase)
- ATF3 (activating transcription factor 3)
- ACTG2 (actin gamma 2, smooth muscle)
- CYP4B1 (cytochrome P450 family 4 subfamily B member 1)
- SLC2A3 (solute carrier family 2 member 3)
- CXCL8 (C-X-C motif chemokine ligand 8)
- PEG10 (paternally expressed 10)
- EPB41L3 (erythrocyte membrane protein band 4.1 like 3)
- GCLC (glutamate-cysteine ligase catalytic subunit)
- LYZ (lysozyme)
- AKR1C1 (aldo-keto reductase family 1 member C1)
- GPM6B (glycoprotein M6B)
- ODC1 (ornithine decarboxylase 1)
- EGFL6 (EGF like domain multiple 6)
- SPINT2 (serine peptidase inhibitor, Kunitz type 2)
- SHC1 (SHC adaptor protein 1)
- HLA-DQA1 (major histocompatibility complex, class II, DQ alpha 1)
- MREG (melanoregulin)
- KDM3A (lysine demethylase 3A)
- NXN (nucleoredoxin)
- PTPRC (protein tyrosine phosphatase receptor type C)
- PMM2 (phosphomannomutase 2)
- L1CAM (L1 cell adhesion molecule)
- KRT19 (keratin 19)
- CSRP2 (cysteine and glycine rich protein 2)
- MCUR1 (mitochondrial calcium uniporter regulator 1)
- S100A8 (S100 calcium binding protein A8)
- PTGER4 (prostaglandin E receptor 4)
- SNN (stannin)
- STUB1 (STIP1 homology and U-box containing protein 1)
- CHN1 (chimerin 1)
- P4HTM (prolyl 4-hydroxylase, transmembrane)
